# A549 FLLL32 100NM 24H

Organism: Homo sapiens
Source: Enrichr library Sciplex Drug Perturbation Signatures 2025
Set type: genes differentially expressed after treatment with a drug or compound
Resource: https://jaspar.elixir.no/

Up-regulated or higher (500):
ABCC1, ABL1, ACACA, ACLY, ACTN4, ADAM9, AEBP2, AFF4, AGFG1, AGPAT5, AGR2, AHCTF1, AHSA1, AIFM2, AK4, AKIRIN1, AKR1C2, AKR1C3, AKT2, ALDH3A1, ALDH7A1, AMBRA1, ANKFY1, ANKS1B, ANLN,
ANO10, ANXA1, AOPEP, AP1B1, AP2A2, AP2S1, APPL1, ARAP1, ARHGAP11B, ARHGAP21, ARHGDIA, ASAP2, ASCC1, ASH2L, ASPM, ATAD2, ATG7, ATP2A2, ATP5IF1, ATXN2, AURKA, AVPI1, BAZ1A, BAZ1B, BCOR,
BLTP2, BMP6, BRCA1, BRI3BP, BRIP1, BRMS1L, BSG, C5, CA12, CALR, CAMK2G, CAVIN1, CCDC97, CCND3, CCT3, CD151, CD164, CD99L2, CDKAL1, CDR2L, CDYL, CELSR1, CENPF, CENPI, CEP128,
CEP350, CFAP44, CHCHD2, CHCHD3, CLASP1, CLIP1, CLPTM1, CLSPN, CLU, CNN2, CNOT6, CNTLN, COBL, COL5A2, COX7A2, COX8A, CPNE1, CS, CSGALNACT1, CTBP2, CTDSPL2, CTSS, DAAM1, DENND1A, DENND5A,
DGKD, DHDDS, DHX8, DIDO1, DKK1, DLG1, DMAC1, DNA2, DNAJC10, DNM1, DNMT1, DOCK5, DYNC1H1, E2F3, ECT2, EHBP1L1, EIF1, EIF3A, EIF3I, EIF5B, EIF6, EIPR1, ELF2, ELMOD3, ENAH,
ENDOD1, ENO1, ENOSF1, EPB41, EPC1, ERGIC1, EXO1, EXOC4, EXT1, EYA4, FADS2, FANCA, FAT1, FBXO34, FEZ2, FGD6, FGG, FILIP1, FKBP10, FKBP2, FLNA, FOXM1, FOXP1, FTL, FUBP1,
G6PC3, GALNT11, GALNT14, GAPDH, GATAD2B, GCN1, GEN1, GIGYF2, GLRX3, GMEB1, GNB1, GNPDA1, GOLGA1, GOLM2, GPAA1, GPBP1, GPS2, GPX2, GRAMD1A, GRB10, GRB2, GREB1L, GRN, GTSE1, HACD3,
HCFC1, HEATR5A, HECTD1, HELLS, HIVEP1, HNRNPLL, HNRNPUL1, HP1BP3, HROB, HSP90AA1, HSP90AB1, HSP90B1, HUWE1, IARS1, IDE, IGF1R, IGF2BP3, IGF2R, IGSF11, INF2, INVS, IQCB1, ITGB5, ITPA, KCMF1,
KCTD20, KDELR1, KIAA1328, KIAA1671, KIAA1958, KIF14, KIFBP, KLHL22, KLHL28, KNL1, KNTC1, KPNA1, KPNA6, KRT7, KRT8, LACTB2, LAMP1, LARP1, LATS1, LBR, LDLR, LMNA, LMNB2, LOC112694756, LRIF1,
LRP1B, LRP8, LUC7L3, MACROH2A1, MAFG, MAP2K1, MAP3K4, MAP4, MAPK14, MAPKAP1, MARCHF7, MARK2, MARK3, MBD4, MBD5, MBNL3, MCM4, MFSD12, MIS18BP1, MMAB, MRPS11, MRPS21, MSN, MTCH1, MTCH2,
MTDH, MTMR4, MUC5AC, MUSK, MYDGF, MYO10, MYO19, MYO1E, NARS2, NCAPD3, NDUFS6, NEBL, NEK9, NFE2L2, NHSL1, NIN, NKAIN3, NLGN4Y, NOP58, NOTCH3, NQO1, NR2C2, NR2F6, NSD1, NUCKS1,
NUSAP1, OAZ1, OGFOD3, OSBP, OSMR, OXA1L, P4HB, PARD3, PARN, PAWR, PCDHB16, PCGF5, PCM1, PCNX2, PCNX4, PDIA6, PDLIM1, PDXDC1, PDZD8, PEX26, PFKFB3, PHACTR4, PHF21A, PHLDB2, PIKFYVE,
PITPNA, PITRM1, PJA2, PKM, PKP4, PLEC, PLEKHH2, PLK1, PLP2, PMEPA1, POLA1, POLK, POLR2L, POLR3H, POTEF, POU2F1, PPIB, PPP3CA, PPP6R3, PPRC1, PRDX5, PRKCA, PRKDC, PRKX, PRPF8,
PRR11, PRRC2B, PRRC2C, PSMA7, PSMD14, PSMD2, PSMD7, PSMD8, PTGES2, PTGES3, PTPRA, PTPRJ, PUM1, R3HCC1L, RAB10, RAB11FIP1, RAB1A, RAB3GAP1, RABGAP1L, RABL6, RAD51B, RANBP9, RASSF6, RB1, RBM26,
RBM41, RBMX, RC3H2, RCCD1, RDX, REV3L, RFX3, RHOBTB1, RHOT1, RNF213, RNF4, RPL19, RPL23A, RPL29, RPL34, RPL35, RPL37, RPL38, RPL7A, RPL8, RPLP0, RPP30, RPS13, RPS16, RPS2,
RPS21, RPS29, RPS3, RTN3, S100A4, SAE1, SCAPER, SEMA3A, SEMA3C, SEMA4D, SEPTIN10, SERBP1, SERPINA2, SFXN5, SGCD, SGCE, SH3D19, SHANK2, SKA2, SLC19A2, SLC1A5, SLC22A23, SLC27A4, SLC31A1, SLC67A1,
SLC7A11, SLCO3A1, SMAD3, SMC5, SMG1, SNRPA, SNRPB, SNX27, SPATS2, SRPK1, SRPK2, SSR2, STAT3, STIM1, STRN, STXBP1, SUPT6H, SUZ12, SYNGR2, TAF15, TANGO6, TAOK3, TASOR2, TAX1BP1, TBK1,
TCAF1, TCEA1, TCF12, TCF20, TECPR1, TENT2, TFCP2, TFPI2, TGM2, TIMELESS, TM4SF4, TMEM135, TMEM164, TMEM44, TMPO, TMSB10, TMSB4X, TMX1, TNS3, TNS4, TOP2A, TPI1, TPM2, TPM3, TRIM16,
TRIM28, TRIM37, TSLIG1, TTI1, TUBA1C, TUBB, TXNDC12, TYW1, UBA2, UBAP1, UBE2Q2, UBE3D, UBL4A, UBR1, UBR3, UBR5, UBTF, UCHL1, UNC13B, UPF2, UQCRC2, UQCRH, USP37, USP40, USP48,
USP9X, VCAN, VDAC1, VDAC2, VMP1, WAC, WAPL, WIPF2, WNK1, XPO5, XRCC5, YIPF5, YTHDF2, YWHAB, ZC3H3, ZCCHC7, ZDHHC20, ZFAT, ZFP14, ZFP36L2, ZMYND8, ZNF609, ZNF652, ZNHIT1, ZNRF1

Down-regulated or lower (499):
RPS14, ROCK2, HSPG2, WDR41, GULP1, TRMT10B, XRCC4, TBX18, EZR, SLC49A4, MAP3K2, WWOX, JMJD1C, FRMD3, ITGB1, TRPM7, YY1AP1, NPC1, RPS12, KLHL23, PHTF2, GGA2, SLC38A9, USP47, PAN3,
TMED10, KIF18A, DIS3L, FN1, HINT1, FER, PLCB4, EPN2, AKAP9, ATRN, ATP8B1, UBE2D3, MAPK6, TMCC1, PLXND1, DLGAP4, RTN4, ATE1, AUH, CPNE8, NUMB, ZBTB4, EHBP1, UNK, METAP2,
ELMO1, TMEM120B, TFAP2A, IGF2BP1, PGP, KMT2A, TBCA, PLPP1, WSB1, VPS13C, ACAD10, SGMS1, DTD1, MDM2, HADHB, NRCAM, DARS1, BMPR1B, FNBP1, BAIAP2L1, GPR135, NF1, ZFYVE16, ATP1B3, SAP30BP,
RAPH1, FAM107B, PLEKHA8, UGCG, HSD17B14, ITGA6, TTF2, MLEC, SEC24D, RBM39, PLCB1, USP36, LRCH3, TANK, TLK1, TMBIM6, SOS1, MSL2, PM20D1, STT3B, MGST1, TCP11L1, PIK3C2A, LPAR1, ZCCHC10,
SLC22A3, PPP6R2, AHCYL1, PAPPA, TRAM1, LRRC23, CPEB4, SEPTIN9, SCAF8, SUMF1, IRS2, SETD5, RSF1, CEMIP2, NSMCE2, ACTN1, PTPN12, ZNF236, ZSCAN5A, ASXL1, TSPAN15, ERCC6L2, EXOC6B, AGTPBP1, LARP4B,
MTHFD1L, SLC25A13, RASEF, NUP133, EPS8, ASPH, PHIP, CDK6, EGLN1, TBC1D22A, UTP14A, RPS6, TMEM248, LDAH, SPATS2L, MDFIC, APP, NRP1, EXOC6, ALPK2, DDX52, TMC5, CBX5, MIA2, NUP98,
SSR1, FLNB, R3HDM2, DDHD2, GDI2, FAM168A, SMARCC1, SPIRE1, GCNT2, PLA2G4A, SLC23A1, ACBD6, LPP, AREL1, RRBP1, AKR1C1, CLINT1, NME7, EGFR, PLEKHA5, SVIL, SPAG9, ATP2B1, FOCAD, FKBP15,
YWHAQ, NLN, PCSK6, KMT2C, PTPN4, TTC28, ACVR1, MRTFB, TANC1, MECR, MKLN1, THRB, USP24, ARHGAP26, AP3D1, TRIP12, PDE7B, GPCPD1, RERE, THSD4, ZFAND6, PPIG, CRIM1, ZFYVE9, TMEM192,
CUL3, EEF2K, PCDH9, TNRC6B, LRBA, DOCK8, SLC25A26, RPL7L1, PLOD2, VWA8, RASA2, MIB1, NR6A1, PSMA4, RBL2, SYNJ2, BMPR1A, RBFOX2, LRP5, PSIP1, SEPTIN11, KDM5B, PLCXD3, TBC1D5, MSI2,
DST, GLIS3, VTI1A, PLD3, PDE4D, SEPTIN7, UBE2H, ESYT2, NRIP1, HECTD4, RNF145, GNE, CAPN2, CCND1, TRAPPC8, UBE2D2, PSD3, FNDC3A, NONO, LITAF, SFPQ, PTGR1, TASP1, ARHGAP10, OPHN1,
DIP2B, KCNT2, NEDD4, ZSWIM6, PDE4B, KANSL1, MTUS1, RB1CC1, WWTR1, MEGF9, SEPTIN6, PTPRK, ARL15, SLC25A43, CLASP2, PRKCE, MDN1, IGF2BP2, ST6GAL2, ABTB3, GLCE, ATP5MC1, CAMK1D, FXYD5, SEC11A,
ITGA3, JPT1, SRP72, TCERG1, NRF1, NETO2, FBXW4, NEMF, CIP2A, MLLT3, CNTN1, DNAJC16, PDCD4, SAP130, FKBP5, CRTC1, PTBP3, RPL27A, GOLGA4, ABCC4, BCL7A, ADNP, RPL11, RNF43, MACF1,
GPRC5A, EIF4G3, XPNPEP3, EFNA5, STRN3, XPR1, ACER3, DDX17, MDH2, GNAQ, TALDO1, ARHGAP12, KDM5A, TRIM27, USP34, LAMA5, MBOAT7, CSE1L, CLIP2, PCMTD1, EPB41L4A, GTF2H1, YBX3, TCP11L2, ELL2,
RALGAPA1, INPP4B, RBM47, HERC2, DNAJC22, NSD2, NAP1L1, CEACAM6, DAPK1, SLC20A2, MAP4K3, AKR1B10, EML4, ZFAND3, MECP2, TM4SF1, HIPK3, MACROD2, PPP2R5E, LRMDA, ARHGEF3, CNOT10, SOX4, ANKIB1, BCAS3,
ATRX, PSME4, EIF2B3, COL4A5, ATF7IP2, SENP6, PPP4R2, PRDX1, TDG, TOB1, SMURF1, TKT, ANXA4, LNX1, HIF1A, FERMT2, FCGBP, KLF5, CACNA1D, MFHAS1, ARHGEF28, PDIA3, PTPRM, MAPKAPK2, SDCCAG8,
RPS18, MAML3, THSD7A, SPAG1, FNDC3B, FAM222B, S1PR3, RANBP10, AHNAK2, DNAAF9, CLMN, RNF103-CHMP3, ATXN1, LIMCH1, ABCA1, IQGAP2, CTSB, TRPC4AP, BPTF, SLC38A2, PDE8A, PRKAR1A, CDC50A, MTMR12, PACS1,
XPO7, ANKRD30A, PRPSAP2, RPN1, DOP1B, NCOA2, BLM, BMPR2, DIAPH2, SOCS6, MYCBP2, CSNK1G1, IGFBP3, SMAD2, LRSAM1, PTMS, CP, ZNF638, GAN, PDIA4, SND1, RAP1B, LGR4, SEL1L, SLTM,
ANKRD44, TGOLN2, TAPBP, KIFC3, PPARG, CFLAR, PER2, MAP3K11, NRG1, ADAM17, KLHL5, RREB1, NBAS, RBMS2, MORF4L2, SBNO1, NPM1, SRRM2, TM7SF3, OSBPL8, CBFA2T2, NCOA6, AKAP13, TSG101, BICC1,
ABCC3, PDSS2, FUT8, SKP1, PPP2R2A, ALG14, OSBPL10, PCED1B, RPH3AL, ZZZ3, RSRC1, MYADM, AKT3, MPZL1, FHIT, MRTFA, SYT1, MRPL13, MTA3, FAR1, CCDC125, SMC1A, NFAT5, LRP6, TPM1,
UBAP2, SETD7, SHROOM3, PPP1R9A, PHC3, HSPA4, BOD1L1, LDLRAD4, KAT7, MLXIP, NOSTRIN, MYO9A, DSTN, ETNK1, PHPT1, CRADD, DLG5, CDC42BPA, STAT6, MORC3, RPS5, CDC42BPB, SPPL3, ANKRD17
